Gene set: CRCGN017_MCF10A.TP53.M_24H:J14
Species: Homo sapiens
Database: Harmonizome dataset Carcinogenome Chemical Perturbation Carcinogenicity Signatures
Description: DMSO perturbation at 24 h in MCF10A.TP53.M (Carcinogenome)
Set type: small molecule perturbation
Association: gene-small molecule perturbation associations by differential expression of gene following small molecule perturbation
Measurement: gene expression by L1000 assay

Increased expression (26):
FKBP14, ADGRE5, MAMLD1, SSBP2, CIAO3, CNRIP1, CXCR4, ACAA1, SNAP25, SATB1, GRB10, FAM171A1, ID2, COBL, SNCA, SMAD5, SEC13, MYO5C, TMEM186, ANKRD28, TEAD1, PACSIN3, ELSPBP1, GRAMD1B, INKA2,
ELOVL6

Decreased expression (17):
- TOR1A (torsin family 1 member A)
- SLC7A5 (solute carrier family 7 member 5)
- RPIA (ribose 5-phosphate isomerase A)
- CDC25B (cell division cycle 25B)
- CDC45 (cell division cycle 45)
- APIP (APAF1 interacting protein)
- RBM34 (RNA binding motif protein 34)
- CORO1A (coronin 1A)
- CXCL14 (C-X-C motif chemokine ligand 14)
- BCOR (BCL6 corepressor)
- C1QA (complement C1q A chain)
- PSMA1 (proteasome 20S subunit alpha 1)
- ATP11B (ATPase phospholipid transporting 11B (putative))
- LY96 (lymphocyte antigen 96)
- KIZ (kizuna centrosomal protein)
- NAT10 (N-acetyltransferase 10)
- TOR1B (torsin family 1 member B)
